Organism: Mus musculus
Source: Enrichr library HDSigDB Mouse 2021
Set type: gene signatures collected for Huntington's disease research
Resource: https://www.hdinhd.org/

Genes (9):
Cck, Cic, Fabp7, Fcgrt, Hmgcs2, Klk6, Mfge8, Rpl13a, Sergef

Gene set: Genes Down-Regulated In Expression In Cic Mutant Spinocerebellar Ataxia 1 Mice GSE32051
Study: GSE32051
